Set: Markers Present In L6b Serpinb11 Glutamatergic Neurons PMID26727548
Species: Homo sapiens
Database: Enrichr library HDSigDB Human 2021
Study: PMID:26727548
Set type: gene signatures collected for Huntington's disease research
Resource: https://www.hdinhd.org/

Genes (15):
COL24A1 LMAN1L NDRG1 INPP4B TRH CIDEA CPLX3 TMEM40 TNMD CCN2 TENT5A NXPH4 IGSF3 NGF MOXD1
